Organism: Homo sapiens
Source: Enrichr library LINCS L1000 Chem Pert
Set type: genes differentially expressed after treatment with a drug or compound
Resource: https://clue.io/

Up-regulated or higher (47):
- ANXA2P1 (annexin A2 pseudogene 1)
- ANXA2P2 (annexin A2 pseudogene 2)
- APOE (apolipoprotein E)
- APOOL (apolipoprotein O like)
- ARID4B (AT-rich interaction domain 4B)
- ARSD (arylsulfatase D)
- BCKDHB (branched chain keto acid dehydrogenase E1 subunit beta)
- CAPRIN1 (cell cycle associated protein 1)
- CD58 (CD58 molecule)
- CDK13 (cyclin dependent kinase 13)
- CEP68 (centrosomal protein 68)
- CLU (clusterin)
- COBL (cordon-bleu WH2 repeat protein)
- COPS8 (COP9 signalosome subunit 8)
- CYP2E1 (cytochrome P450 family 2 subfamily E member 1)
- CYP2R1 (cytochrome P450 family 2 subfamily R member 1)
- CYP4B1 (cytochrome P450 family 4 subfamily B member 1)
- DBH (dopamine beta-hydroxylase)
- DCAF6 (DDB1 and CUL4 associated factor 6)
- DDX31 (DEAD-box helicase 31)
- DSG2 (desmoglein 2)
- ELL (elongation factor for RNA polymerase II)
- ENSA (endosulfine alpha)
- FAH (fumarylacetoacetate hydrolase)
- FAM149B1 (family with sequence similarity 149 member B1)
- GINS2 (GINS complex subunit 2)
- HOXD11 (homeobox D11)
- IFNAR1 (interferon alpha and beta receptor subunit 1)
- IGF1R (insulin like growth factor 1 receptor)
- IL22RA1 (interleukin 22 receptor subunit alpha 1)
- IL27RA (interleukin 27 receptor subunit alpha)
- ITGB4 (integrin subunit beta 4)
- KBTBD11 (kelch repeat and BTB domain containing 11)
- KCNK5 (potassium two pore domain channel subfamily K member 5)
- KLHL21 (kelch like family member 21)
- MIA2 (MIA SH3 domain ER export factor 2)
- MYO1F (myosin IF)
- NAXD (NAD(P)HX dehydratase)
- NHLRC2 (NHL repeat containing 2)
- NOLC1 (nucleolar and coiled-body phosphoprotein 1)
- NOTCH1 (notch receptor 1)
- PKLR (pyruvate kinase L/R)
- PRAF2 (PRA1 domain family member 2)
- PRKCI (protein kinase C iota)
- RENBP (renin binding protein)
- SMC1A (structural maintenance of chromosomes 1A)
- TDRD3 (tudor domain containing 3)

Down-regulated or lower (31):
ABHD2, ADD3, ADRB3, ARFRP1, ARHGAP26, ATG9A, AURKA, C6orf62, CCNH, CD82, CEND1, CEP104, CFH, CREB3L1, DNAH17, DPYD, DRAP1, DYRK1B, GRTP1, HEMK1, ITGB2, ITPR3, LSM14A, NOP14-AS1, PVRIG,
RASGRF1, SGCB, UBE2C, ZNF821, ZNF83, ZNF862

Gene set: CPC005 A375 24H-maprotiline hydrochloride-10.0
